CPC006 PL21 6H-temsirolimus [ci779]-10.0
Homo sapiens, Enrichr library LINCS L1000 Chem Pert

Set type: genes differentially expressed after treatment with a drug or compound
Resource: https://clue.io/

Up-regulated or higher (90):
- MT1G (metallothionein 1G)
- HDC (histidine decarboxylase)
- LSM5 (LSM5 homolog, U6 small nuclear RNA and mRNA degradation associated)
- COPS2 (COP9 signalosome subunit 2)
- UBR7 (ubiquitin protein ligase E3 component n-recognin 7)
- COPS7B (COP9 signalosome subunit 7B)
- XPNPEP2 (X-prolyl aminopeptidase 2)
- FMO6P (flavin containing dimethylaniline monoxygenase 6, pseudogene)
- CYLD (CYLD lysine 63 deubiquitinase)
- ZNF821 (zinc finger protein 821)
- CASKIN2 (CASK interacting protein 2)
- LDAH (lipid droplet associated hydrolase)
- KDM4B (lysine demethylase 4B)
- FERMT2 (FERM domain containing kindlin 2)
- CCND2 (cyclin D2)
- LIN7A (lin-7 cell polarity scaffold A)
- C2CD2L (C2CD2 like)
- NCR3 (natural cytotoxicity triggering receptor 3)
- ITPR1 (inositol 1,4,5-trisphosphate receptor type 1)
- KLK2 (kallikrein related peptidase 2)
- EP300 (EP300 lysine acetyltransferase)
- CDHR1 (cadherin related family member 1)
- NBR1 (NBR1 autophagy cargo receptor)
- SHB (SH2 domain containing adaptor protein B)
- HAVCR1 (hepatitis A virus cellular receptor 1)
- MTMR7 (myotubularin related protein 7)
- AKAP13 (A-kinase anchoring protein 13)
- ANKRD12 (ankyrin repeat domain 12)
- MARS1 (methionyl-tRNA synthetase 1)
- CD209 (CD209 molecule)
- TOX (thymocyte selection associated high mobility group box)
- CPD (carboxypeptidase D)
- ZNF83 (zinc finger protein 83)
- CDH3 (cadherin 3)
- GATA2 (GATA binding protein 2)
- CD81 (CD81 molecule)
- PRAMEF11 (PRAME family member 11)
- DNM1L (dynamin 1L)
- IFNGR1 (interferon gamma receptor 1)
- KLHL26 (kelch like family member 26)
- PYGL (glycogen phosphorylase L)
- DTNA (dystrobrevin alpha)
- C2CD5 (C2 calcium dependent domain containing 5)
- CLN3 (CLN3 lysosomal/endosomal transmembrane protein, battenin)
- XK (X-linked Kx blood group antigen, Kell and VPS13A binding protein)
- CREB1 (cAMP responsive element binding protein 1)
- MPP3 (MAGUK p55 scaffold protein 3)
- ABR (ABR activator of RhoGEF and GTPase)
- ITSN2 (intersectin 2)
- RAB11B (RAB11B, member RAS oncogene family)
- PLCE1 (phospholipase C epsilon 1)
- PPFIA1 (PPFI scaffold protein A1)
- PDGFRA (platelet derived growth factor receptor alpha)
- CEP76 (centrosomal protein 76)
- EI24 (EI24 autophagy associated transmembrane protein)
- BRD3OS (BRD3 opposite strand)
- FGFR4 (fibroblast growth factor receptor 4)
- GPC4 (glypican 4)
- NTRK2 (neurotrophic receptor tyrosine kinase 2)
- DENND1C (DENN domain containing 1C)
- ATP13A1 (ATPase 13A1)
- GAL3ST1 (galactose-3-O-sulfotransferase 1)
- DDX31 (DEAD-box helicase 31)
- FBXO9 (F-box protein 9)
- LSM14A (LSM14A mRNA processing body assembly factor)
- CHRNA3 (cholinergic receptor nicotinic alpha 3 subunit)
- COPZ1 (coat protein complex I subunit zeta 1)
- ITGB4 (integrin subunit beta 4)
- MAP2K2 (mitogen-activated protein kinase kinase 2)
- MEIS3P1 (Meis homeobox 3 pseudogene 1)
- CAPRIN1 (cell cycle associated protein 1)
- CD33 (CD33 molecule)
- NCK1 (NCK adaptor protein 1)
- SPAG4 (sperm associated antigen 4)
- CBLL1 (Cbl proto-oncogene like 1)
- NUP98 (nucleoporin 98 and 96 precursor)
- ADARB1 (adenosine deaminase RNA specific B1)
- KIAA0753 (KIAA0753)
- PTN (pleiotrophin)
- SPICE1 (spindle and centriole associated protein 1)
- CCL25 (C-C motif chemokine ligand 25)
- KLHL22 (kelch like family member 22)
- NCKAP1 (NCK associated protein 1)
- CCNC (cyclin C)
- MEAK7 (MTOR associated protein MEAK7)
- WASHC4 (WASH complex subunit 4)
- CTRB2 (chymotrypsinogen B2)
- ASRGL1 (asparaginase and isoaspartyl peptidase 1)
- LYST (lysosomal trafficking regulator)
- ADCY2 (adenylate cyclase 2)

Down-regulated or lower (74):
CRIPT EP400 DDX18 APOC4 CYFIP1 GPR135 DLK2 ACTB CYLD EAF2 ASGR2 DAZAP1 BATF COL18A1 DDR1 NTRK2 CBFA2T2 CASP6 CNPY2 AOX1 FGA NCK2 DAG1 NAXD ZNF79
ASH1L CRYZL1 CASP3 SLC7A6 EML3 NMT1 ANAPC5 DIAPH1 CTRL CENPC CNOT6 CASQ2 CCL11 CYP1A1 PSMD2 ATP2A3 DSN1 HCG4B BAIAP2 DSG2 EGFL6 RAB27A AP1M2 ERLIN1 CALR
SRC DNAJB5 KLHL21 BRCA2 CHMP6 CDK2 FAM13A EED ADGRE5 ADCY2 PDHX IL13RA1 COL11A2 ATXN7L1 CCR9 ATP8B2 EGR1 APOD DKFZP547G183 DNAJC9 FASN PTK2 NRP1 FPGT
